Organism: Homo sapiens
Source: Enrichr library LINCS L1000 Chem Pert
Set type: genes differentially expressed after treatment with a drug or compound
Resource: https://clue.io/

Up-regulated or higher (71):
ADGRF5, ALDOC, APBB2, ASNS, ATF3, ATP6V1C1, ATP6V1G1, BBLN, CD55, CDKN1A, CENPU, CEP15, CHAC1, CTH, CYB5R1, CYP51A1, DDIT4, DLC1, DNAJB1, ELOVL5, FBXL12, FOLR1, FOSB, FYN, GSTM3,
H1-2, H2AC6, H2BC12, H2BC12L, H2BC4, H3C10, H4C8, HOXD1, HSPA1A, HSPA6, IFI6, IFRD1, INSIG1, ISG15, ITM2A, KDM3A, KLHL21, LAMP2, MAFF, NAMPT, NFIL3, NPTX2, PAPSS2, PCDH9, PELI1,
PRKACB, PRKAR2B, PTP4A1, RAMP1, RGS1, RHOBTB3, RPS4Y1, S100A10, SAT1, SC5D, SCD, SORBS1, SRPX, TFRC, TGFA, TIPARP, TNFAIP3, TUBB2A, TUBB2B, ZFP36, ZSCAN18

Down-regulated or lower (63):
ACTN1 AMMECR1 ANPEP AUTS2 B4GALT5 BLCAP CA12 CCL2 CDC20 CHI3L1 CRABP2 CSTA EFEMP1 EIF4G1 FMOD FRZB FXYD3 GABPB1 GABRP GAS1 GRIA2 H1-10 HES1 HOXB2 HOXB6
IGFBP5 IGFBP6 KLHL9 KRT19 KRT7 LMO2 LTF NUP62 PBX1 PDE4B PFN2 PKM PLCB1 PRKCD RBP1 RIN2 RPP38 RRS1 S100A9 SCGB2A1 SEPHS1 SETBP1 SFRP1 SINHCAF SIRPA
SNAP25 SNRPB SUV39H1 TF TNFAIP6 VAV3 VCAN VTCN1 XBP1 XIST ZFP36L2 ZMIZ1 ZNF22

Set: LJP005 SKBR3 3H-XMD16-144-10
